Set: Gcn5 Pcaf Negatively Hat-Independent GSE60968 1
Species: Mus musculus
Database: Enrichr library RNAseq Automatic GEO Signatures Mouse
Study: GSE60968
Set type: genes differentially expressed between conditions of a GEO RNA-seq study

Up-regulated or higher (250):
Abcb1b, Abcg1, Aco2, Acsl1, Actg2, Adamts14, Adar, Aftph, AI607873, Akr1b1, Akr1b8, Angpt1, Apobec1, Apod, Apol6, Apol9a, Apol9b, Aqp1, Aqp5, Arhgap22, B2m, Bcar1, Bop1, Brix1, Bst2,
Cacna1a, Camk1d, Cav2, Cavin4, Ccdc124, Ccl2, Cd93, Cmpk2, Col5a3, Col6a4, Csf1, Csprs, Cth, Ctnnal1, Ctxnd1, Cx3cl1, Cxcl10, Cyb5r3, Cyld, Daxx, Dchs2, Ddx21, Ddx60, Dhrs9, Dhx58,
Dkk3, Dtna, Dtx3l, Dysf, Ebna1bp2, Eda2r, Ehd4, Eif2ak2, Enpp3, Eogt, F830016B08Rik, Fgd3, Fhl3, Fosl1, Fstl3, Gas2, Gask1b, Gbp2, Gbp3, Gbp6, Gbp7, Get3, Gfm1, Gja1, Glt8d2,
Gm10053, Gm12250, Gm4841, Gm7609, Gng2, Gpatch4, Gvin2, Gvin4, H2-D1, H2-K1, H2-Q4, H2-T22, H2bc4, Hagh, Hbegf, Helz2, Herc6, Hmga2, Hspa4l, Hsph1, Htra1, Ifi203, Ifi204, Ifi205, Ifi211,
Ifi35, Ifi44, Ifih1, Ifit1, Ifit1bl2, Ifit2, Ifit3, Ifit3b, Ifitm3, Igfbp6, Igtp, Iigp1, Iigp1c, Il1rl1, Irf7, Irf9, Irgm1, Irgm2, Isg15, Isg20, Kif21a, Klra4, Lamc2, Lgals3, Lgals3bp,
Lgals8, Lgals9, Lrig1, Lsm4, Ly6a, Ly6c1, Ly6e, Lyar, Mcam, Mcf2l, Mcm2, Mcm5, Mfap3l, Mif, Mitd1, Mndal, Mt1, Mthfd2, Mustn1, Mx1, Mx2, Naaa, Ncoa7, Nlrc5, Nop14,
Npr3, Nqo1, Nt5c3, Ntn1, Oas1a, Oas1b, Oas1g, Oas2, Oas3, Oasl1, Oasl2, Ogfr, Parp10, Parp11, Parp12, Parp14, Parp9, Pcdh9, Pcx, Phf11b, Phf11d, Pik3r3, Pik3r5, Pak1, Pkp2,
Plac8, Plekha4, Plekhg4, Pnpt1, Podnl1, Polr1a, Ppm1l, Prkg2, Prl2c2, Ptcd3, Ptp4a3, Rad18, Reep6, Rigi, Rnf213, Rrp7a, Rsad2, Rtp4, S100a13, S100a4, S1pr1, Samd9l, Serpinb9b, Spp1, Shisa5,
Shmt1, Slc11a2, Slc25a24, Slc27a1, Slc7a11, Slfn5, Slfn9, Sod3, Sp100, Spart, Spata13, Sprr1a, Sqor, Srpx2, Stat1, Stat2, Syt13, Sytl2, Tap1, Tars1, Tdrd7, Tdrkh, Tgtp1, Thsd7a, Tinagl1,
Tlr2, Tlr3, Tonsl, Tor1aip1, Tor3a, Trafd1, Trex1, Trim12a, Trim12c, Trim21, Trim25, Trim30a, Trim30d, Trim34a, Tspo, Tuba1c, Ube2l6, Uchl3, Usp18, Vdr, Xaf1, Xrcc6, Zc3hav1, Zfp365, Znfx1

Down-regulated or lower (250):
Slc8a1, Adcyap1r1, Zbtb47, Igdcc4, Cdh11, Gata6, Fmo2, Upk1b, Bmper, Cfh, Ctla2a, Tbx15, Lamb2, Nipsnap1, Cxcl15, Slc16a3, Kctd15, Dlk1, Podxl, Pcdh7, Pde9a, Cavin2, Igsf3, Hmcn1, Fzd1,
Crispld2, Cdc42ep3, Armcx1, Jam2, Fzd4, Aldh6a1, Tll1, Cxadr, Flt1, Btg2, Cd24a, Lbp, Zdhhc15, Zfp268, Nrep, Dhrs3, Sirpa, Atp9a, Nr4a1, C3, Mest, Serpine2, Fat4, Igf2, Pbx3,
Boc, Itga11, Lama5, Cyp7b1, Lrrn3, Rbms3, Mtus1, Nedd4, Kdr, Timp3, Egfr, Ifnar1, Dnmt3a, Pamr1, Adgrf5, Selenop, Rgs16, Igfbp3, Pi15, Gria1, Net1, Phldb2, Ptpn13, Il33, Oplah,
Adamts9, Sema3d, Zfp652, Igf2r, Sfrp1, Cyp2s1, Tnfsf15, Obsl1, Id4, Anxa8, Armcx3, Gria4, Ifnar2, Marcks, Cthrc1, Dipk2a, Sfrp4, Ror1, Grem1, Atp2b4, Prkg1, Macroh2a2, Apoe, Rtl6, Cdon,
Mras, Epha3, Thbd, Isyna1, Col12a1, Heg1, Avpr1a, Adamts2, Islr, Ezr, Shroom2, Mid1ip1, Ccbe1, Mn1, Pde3a, Il1rn, Lpl, B4galt4, Mtss1, F3, Rasl11a, Tmem98, Zfp354c, Stk26, Neo1,
Rgs10, Spats2l, Cpxm1, Tshz2, Amer1, Ano1, Mmp13, Rspo3, Zfp281, Etl4, Nherf1, Dlg1, Sema3f, Plxdc2, Tmsb4x, Fhl1, Slc16a2, Cpz, Cdkn1c, Smim1, Sema3c, Bicc1, Rnf130, Ppp1r13b, Adgrb2,
Zbtb8a, Adam22, Hecw1, Slc36a4, Tm4sf1, Plod2, Gdf10, Sulf1, Strbp, Efnb1, Igfbp4, Slit3, Myrf, Negr1, Col14a1, Slc25a23, Tnc, Reep1, Ddx4, P3h2, Itih2, Tmem151a, Wt1, App, Dapk1,
Arvcf, Eef1g, Nkd1, Adamts7, Sncaip, Celsr1, Lrrn4, Gda, Mark1, Kank4, Tril, Spon2, Map1a, Pard3b, Zcchc3, Sv2a, Ccdc80, Robo1, Smpd3, Fbn2, Epha7, Ulbp1, Cygb, Upk3b, Fst,
Hunk, Ncam1, Man1a, Gucy1a2, Plce1, Chn2, Myh10, Frzb, Lox, Apba1, Prex2, Tmeff2, Enpep, Aff2, Flrt2, Gpm6a, Dcn, Mmp3, Nrip1, Armcx6, Cd38, Enpp5, Rassf2, Gabra3, Ccn3,
Pard6b, Pros1, Col8a1, Edn1, Peg3, Daam2, Rnf128, Zfp185, Slc2a13, Frmd4b, Bnc1, Plxnb1, Wnt5a, Sort1, Rap2a, Sorcs2, Hgf, Socs3, Gsta4, Zfp704, Lama4, Aplp1, Adam12, Olfml2b, RP24-560O24.2
